# candida albicans_mouse_macrophages (cPLA2a-/-)_GSE46533_microbe:295

Organism: Mus musculus
Source: Enrichr library Microbe Perturbations from GEO
Set type: genes differentially expressed after infection
Resource: http://www.ncbi.nlm.nih.gov/geo/

Up-regulated or higher (286):
Il6 Or8u9 Fancf Klk9 Trpm5 Akr1b7 Or8b48 B230214O09Rik Ripk4 Or2aj6 Plk5 Rspo2 Tmem231 Skint3 4930529I22Rik Or2n1e Mtmr7 Zfp689 4930448O17Rik Gpx5 9330153N18Rik Zswim2 Pnma8a Serpine1 Hand1
Emid1 Ceacam20 Or2ag16 Krt86 Gem Lct Cox8b D930017F01 Cxcl1 Scg5 Or13a26 Or8g54 Or9k2b Bex2 Pcdh11x Pcdhb12 Kif6 4930516K23Rik Cfap263 Slc22a19 Ighv6-6 Hunk 4921517D22Rik Or2ad1 Sap30bp
B430218F22Rik Otop1 Krtap1-5 Hepacam Or1e26 Il5ra Igkv6-14 CLCA4 Gpr33 Apoh Vmn1r87 Cyp2ab1 Or4c10 Slc38a8 Defb50 Izumo2 Kdm6b LOC102638165 Gm7544 Or4a77 1700009N14Rik 4931431C16Rik Ccl4 Bicdl2 A030005K14Rik
Or51a42 Or13c3 Trpv3 1700112J16Rik Ibsp Ankrd37 Asb10 Or51r1 LOC102635202 Gzmk Rapgef2 Fgf12 Slc16a9 Vmn1r214 Angptl1 9330188P03Rik D230021J17Rik Ribc2 Ackr3 Hsd3b6 Gm13986 Tarm1 Krt33b Cdc42ep1 9530059O14Rik
A930005C09Rik Ces3b Nr4a1 Atp2c2 Rnf151 Zfp974 Or13c7c 6330409D20Rik Or5an9 Kcnj12 Arxes2 Klra9 S1pr3 A930036M01Rik Urad Fndc8 Gimap4 4930557B21Rik Gm3625 H2-M1 Art1 Smok3a 8030453O22Rik 4833422M21Rik Nepn
Cplx1 1700095B10Rik Ndrg1 D430036J16Rik Il23a Steap3 4930533I22Rik Dhrs2 Hilpda Or2m13 1700024G13Rik Kcnq3 Mcmdc2 Mmp20 C030014L02 Pramel5 Ptprjos1 3110076C19Rik Cyp2b23 Arhgef10 Asic2 4930470G03Rik Sod3 Fcamr Cldn34c4
Ankk1 AI843588 Or10j3 Kcnj10 Cct8l1 Arxes1 Ubd Rho Btla Csf3 Defb40 Or56b35 Cst5 Ndst4 Cxcl5 4930532M18Rik Tspear Zfp57 Adamdec1 Ckmt2 Or52h7 Gzmb Coro6 Gpr63 Itih6
LOC101055810 AI661453 Haao Stc2 Ang2 Rnf225 Gm15850 Fbn1 Smtnl2 Tbc1d21 Pcsk4 Il1a Or8c15 0610040A22Rik Ptgs2 D630033O11Rik Or5d47 Ceacam14 Smr3a Or5d38 Hes3 Mia2 Serpina1f Or8b35 Hoxd12
9530053J19Rik Or8a1 Nlrp4f Trarg1 Scgb2b2 5830428M24Rik 6430584L05Rik Or5p81 V1rd19 Or4k48 Skint7 Abcb11 Spink10 Tnnc2 C030014O09Rik Cimap1c 9030405F24Rik Gm11412 Il13ra2 Asb14 D930031A20Rik Or2ak7 Adm Tspo2 Or5aq7
H2-T3 Gm15246 Ccr4 Or2a14 Crybg2 1700016B15Rik Gpr20 Cfap57 Spesp1 Clic6 Or5p51 Smim22 Cox7b2 Klf14 Or6k4 4933406K04Rik Or4c109 Synb Or2n1 Cypt12 Fxyd1 Or5g27 Arhgef26 F3 1700019A02Rik
2900002J02Rik Adcy10 Sarm1 Epcam Slfn5os 5430414B19Rik 1700034H15Rik Ppp1r3g Smoc1 Pip5k1b B3gat2 Oacyl Or5e1 Or5b120 Or4c101 Kdf1 Serpinb9d Or2a12 5830490A04Rik Gm3893 Vmn1r63 Pramel6 Or10d5j Chst5 Sphk1
Egr1 Thbs1 Sack1c Madcam1 A730082K24Rik Il17a Or2m12 Egln3 Frem2 Tnf Tmprss6

Down-regulated or lower (314):
Or4k15, 1700128E19Rik, Cnn1, Mmd2, Tmem182, Nyap1, Cfap95, 4930593A02Rik, Or1o2, Il17rb, Kap, Grm1, Or13a22, Iqck, Or4c117, Srsf19, D130017N08Rik, B230206L23Rik, BC049635, Foxb1, 4930517O19Rik, Adgrf3, Lgalsl2, Try5, F11,
Sfrp2, 6430562O15Rik, Lgals2, Kcnd1, Gm38404, Vsig1, Trav4d-4, Or52a33, Chrna5, Serpina3a, Gata5, Sack1a, Vmn1r11, Mindy4b-ps, Fgg, Nherf4, Or4c112, Rhox3a, Eppk1, LOC433461, Or8k23, Slfnl1, Cyp2s1, Gm9871, Bivm,
Cldn34b3, Gm19673, Glipr1l1, Rexo4, Spmip10, 1810007D17Rik, Abcg4, 1810009J06Rik, Pcdhb9, Wbscr25, Wdr86, Cc2d2a, Redrum, Ttc39a, Syt2, 1700003G18Rik, Fosb, Runx1t1, 9330119M13Rik, Or5m3, Sncg, Or7g30, Nt5c1b, Muc19, 6820408C15Rik,
Dmrtc2, Otor, Aqp6, 1110032L06Rik, Mab21l4, Or4k42, Cyp4a14, Gm13583, Or4g17, Pbp2, Or8c16, 4930478L05Rik, Lpin3, Hoxc6, 4930573C08Rik, 2410124H12Rik, Or6c38, Hsf2bp, Grik4, Or2a57, Tktl2, Pgbd1, Htr5b, Or10a48, 4833413E03Rik,
5830432F11Rik, Snhg14, Adgrg2, 4732465E10Rik, 3110080O07Rik, 4930465M20Rik, Or6c208, Septin4, Krt85, Csgalnact1, Cldn6, Scrg1, Hrh2, Slc16a5, Or51ac3, AI839979, Kcnt2, Pmis2, Vmn1r172, Foxg1, Wnt9b, Abcc10, Or2l5, Spint2, Epx,
Efemp1, Rbp3, Vmn1r53, Slc35f3, Svs5, Wasf3, Ms4a5, 2210409D07Rik, Lingo3, H2al1o, Gm10248, Or51a24, Or4p18, Fam243, St18, Wdr95, Ldoc1, Sp7, A730094L24Rik, Tmem130, 2900056B19Rik, Tex29, Tas2r102, Vmn1r76, Khdc1b,
Pklr, Stfa1, Serpinb3b, Agxt2, Stpg3, Plekhd1os, Or4x13, Pcdhb8, Dmrtc1a, 2310031A07Rik, C230098O21Rik, Or8b12c, Dmtf1l, Fgf15, Fam107a, 4930553I04Rik, Mroh4, Defb6, Cdc42bpg, Pcbd1, Or52ad1, Sema4g, Otoa, Defb13, Trap1a,
4833444G19Rik, Gm5148, Or13d1, Lpar5, Prdm11, A930016O22Rik, Kcnj1, Lamp5, Anxa10, E030002G19Rik, Cyp2c23, Gas6, Asap3, Ldb2, Or52n20, Postn, Or6c201, Zmat4, A4gnt, Asic4, Rtbdn, Or6c2b, Vmn1r212, 1700092E16Rik, Gpc2,
Vax1, 4930535F04Rik, Gpr75, Hmox1, 4933411G06Rik, LOC433197, Vmn1r14, 1700049E17Rik2, Nek5, Vmn1r72, 1700121L16Rik, Vmn1r234, Or1b1, Vegfd, Onecut1, Tex21, Zic2, 4930553M12Rik, Mael, Uox, Tecrl, Tbx3, Igf1os, Gpr141, Vmn1r9,
Has3, Apobec2, Fhl1, 9430085L16Rik, Chrnb1, Or4c103, 1110013I04Rik, Or1p1c, Lipg, Ces1h, Defa23, Pnma8a, Igfals, Slc13a5, Ssty1, 2900064B16Rik, Vmn1r43, Lrrc9, Or1l4, Sfrp4, Fam216b, Or7g18, Smok2a, Kcne2, Ren2,
Vmn1r62, Or7g35, Tnfsf12, Slc22a20, Gfra1, Atp1a4, Or8c13, Ccdc54, Gm4736, Dhrs7c, Bok, Or4c108, Oas1d, A530028O18, Dhrs13os, Slitrk6, Zfp365, Rbfox1, 8430436N08Rik, Smim17, Or12e1, 4930473O22Rik, S100a14, 4930544M13Rik, Sptssb,
Dnaaf4, Or5b12, Mical3, Krtap26-1, Rtn4rl1, Cldn17, 3110023J12Rik, Vmn2r90, Pdia2, 1700026D11Rik, A530013C23Rik, Cib2, Zpbp, Lingo4, Adamts12, Or2a54, Avpr1b, Kmo, Prss57, Or52e19b, Nkx2-2, Gpr146, Iqub, Or10a3n, Pla2g12b,
2300010F08Rik, Ntrk1, Scara5, Grid2ip, Aoc3, Tescl, Vmn2r-ps57, Vmn1r80, Or9a4, Gm10209, Gfra2, Vmn1r228, Ntn5, Hid1

Study: GSE46533
